Organism: Homo sapiens
Source: Enrichr library RummaGEO DrugPerturbations 2025
Set type: genes differentially expressed after treatment with a drug or compound
Resource: https://rummageo.com/

Up-regulated or higher (1433):
AAMP ABAT ABCC4 ABCD2 ABCF2 ABCF3 ABHD15 ABLIM1 ACACA ACADSB ACD ACLY ACO1 ACTR1A ACTR2 ACTR3 ACTR5 ADAM22 ADAMTSL5 ADAR ADARB1 ADD1 ADGRB3 ADGRE5 ADGRL2
ADI1 AFAP1 AFF1 AFF4 AGBL5 AGL AGO1 AGO2 AGPAT2 AGPAT3 AGPS AGTRAP AIFM1 AK1 AKAP1 AKAP11 AKAP12 AKAP13 ALDH1A2 AMDHD2 AMER1 ANAPC2 ANKIB1 ANKRD13A ANKRD27
ANKRD34A ANKRD50 ANKRD52 ANLN ANO10 ANO7 ANP32A ANXA11 AP1G1 AP1S1 AP2B1 AP2S1 APEH API5 APIP APLP2 ARCN1 ARFGEF1 ARFRP1 ARHGAP11A ARHGAP17 ARHGAP21 ARHGAP26 ARHGAP29 ARHGAP9
ARHGDIA ARHGEF11 ARHGEF12 ARHGEF16 ARHGEF18 ARHGEF26 ARHGEF28 ARHGEF3 ARHGEF5 ARID1B ARID3A ARID5B ARMC6 ARMC7 ASB1 ASH1L ASPM ASXL2 ASXL3 ATAD3B ATG2A ATG4A ATOH8 ATOSA ATP11A
ATP11C ATP13A3 ATP5F1A ATP5MC3 ATP5ME ATP5MK ATP5PF ATP6V0D1 ATP6V1A ATP6V1C1 ATP6V1H ATP7A ATP7B ATXN1 AURKA B3GNT3 BAHCC1 BAK1 BARX2 BASP1 BATF3 BAZ2A BBX BCAN BCCIP
BCL2L11 BCL9 BCLAF1 BDP1 BEND4 BEX2 BICD2 BIRC6 BLMH BLTP2 BMF BMP2K BMPR2 BOP1 BORCS8 BPGM BPTF BRCA1 BRCC3 BRINP3 BSG BTN3A1 BUB1B C21orf58 C2CD3
C5orf63 CA2 CABLES1 CACTIN CADM1 CAP1 CAPN15 CAPN6 CAPRIN1 CAPZB CASC3 CASP8 CASZ1 CAV1 CBL CBR1 CBX1 CC2D1A CC2D2A CCBE1 CCDC149 CCDC22 CCDC3 CCDC50 CCDC68
CCDC69 CCDC9B CCL16 CCNB1 CCNB2 CCT7 CCT8 CD59 CD9 CDAN1 CDC123 CDC37 CDK11A CDK11B CDK12 CDK5 CDKN2C CDON CELF2 CENPW CEP15 CEP162 CEP350 CERS6 CFAP298
CFAP45 CGB1 CGN CHD7 CHD8 CHID1 CHMP1A CHMP1B CHMP4B CHST12 CHTF18 CHUK CIAO1 CIITA CLASP1 CLCN5 CLEC16A CLOCK CLPB CLPX CLSPN CLSTN1 CLTC CMTM6 CNOT1
COA7 COL1A1 COL4A4 COL4A5 COLGALT1 COMMD3-BMI1 COMMD9 COPB2 COPG2 CORIN CORO1B CORO1C CORO6 CPAP CPPED1 CPSF7 CRLF3 CRY1 CSNK2A2 CSRNP3 CSTB CSTF2 CSTF2T CTBP1 CTNNA1
CTNNB1 CTR9 CTSA CTSD CTSV CTTN CUL2 CUL3 CUX1 CXADR CYB5A CYB5R5 CYBC1 CYTH3 DACH1 DAPK3 DAZAP1 DAZAP2 DBNL DCAF1 DCAF13 DCAF6 DCAF7 DCAF8 DCDC2
DCHS2 DCPH1 DCPS DCTN5 DCUN1D1 DDB1 DDHD2 DDI2 DDX1 DDX19A DDX23 DDX46 DDX5 DDX52 DENND11 DENND4C DGKQ DGKZ DHCR24 DHFR DHRS3 DHX15 DHX16 DHX38 DHX8
DHX9 DIAPH1 DIP2B DIPK1B DIXDC1 DLG1 DMAC2 DMD DMXL1 DMXL2 DNAJC11 DNAJC13 DNAJC15 DNAJC8 DNMT1 DOCK4 DOK3 DOLK DONSON DPEP2 DPH2 DPP3 DPP8 DPY19L3 DPYSL5
DROSHA DSE DST DUSP22 DUSP3 DYNC1I2 DYNC1LI2 EARS2 ECD ECE1 ECHS1 ECI2 ECT2 EDIL3 EDRF1 EFCAB14 EFHD2 EFR3A EFTUD2 EGLN2 EHMT1 EI24 EIF2AK2 EIF4E2 EIF4G1
EIF4G2 EIF4G3 EIF5B ELK4 ELL3 ELMO3 ELOC ELOVL6 EMILIN2 EML4 ENC1 ENGASE ENTPD7 ENTR1 EPAS1 EPB41L1 EPB41L2 EPG5 EPHA7 EPM2AIP1 ERAP2 ERBB2 ERBB4 ERBIN ERC1
ERC2 ERCC6L ERGIC1 ESRP2 ESRRG EXOC7 EXOSC7 EYA4 F11R FA2H FAAP24 FAHD1 FAIM FAM111B FAM117B FAM120A FAM168A FAM168B FAM171A1 FAM199X FAM20B FAM222B FAM32A FAM78A FAM91A1
FANCD2 FARP2 FASTKD5 FAT4 FBH1 FBN2 FBXL16 FCER1G FCHO1 FEN1 FGD6 FGFR3 FHIP1A FHOD1 FKBP5 FKBP8 FLT1 FNIP2 FOXO1 FREM1 FREM2 FRMD8 FRYL FSCN1 FTSJ3
FURIN FUS FXN FZD4 FZD5 FZR1 GAK GALNT10 GALNT9 GAN GAPVD1 GATA2 GATA6 GATD1 GCNT1 GDE1 GEMIN5 GEMIN6 GFAP GFM1 GFOD2 GFUS GGA2 GGH GIGYF1
GINS2 GJB7 GK GLCE GLDC GM2A GMEB1 GMIP GMPR GNA11 GNAL GNB1 GNL2 GNL3L GNPDA1 GNPTAB GNS GOLGA4 GOLIM4 GORASP1 GPATCH4 GPD1L GPD2 GPRIN3 GPX1
GPX3 GREB1L GRIPAP1 GSK3B GSR GTF2F1 GTF3C1 GTF3C5 GTF3C6 GUCY1B1 GYS1 HARS1 HAUS1 HCFC1 HDAC1 HDAC8 HDGF HDGFL2 HEBP2 HECTD3 HELLS HELZ HERC2 HEY1 HEYL
HIF1AN HIPK2 HLA-C HLA-DMB HLA-DRB3 HLTF HNRNPAB HNRNPD HNRNPF HNRNPH2 HNRNPM HNRNPR HNRNPUL1 HOMER2 HOOK3 HOXA1 HOXC10 HOXC8 HOXC9 HOXD10 HOXD11 HOXD13 HS1BP3 HSBP1 HSD17B10
HSP90AB1 HSPA14 HSPA4 HSPE1 HSPH1 HTRA4 HYPK ICMT ID1 ID3 IDH3B IFIH1 IFIT1 IGF2BP1 IGFBP5 IGFBPL1 IGFLR1 IGHMBP2 IGSF3 IL10RB IL13RA1 ILF3 ILRUN IMPDH1 INCENP
INPPL1 INTS8 IPO8 IPO9 IPPK IRAK1 IRGQ IRS1 ISL1 ISOC1 ITGA8 ITGAV ITPR2 ITPR3 ITSN1 ITSN2 IWS1 JARID2 JPT2 JRK JUP KANK2 KARS1 KAT2A KAT6A
KAT6B KATNAL1 KBTBD8 KCNN4 KCTD7 KDELR2 KHSRP KIAA0232 KIAA0319 KIAA0513 KIDINS220 KIF13A KIF14 KIF1B KIF1C KIF20A KIF23 KIF3A KIFBP KIFC1 KIT KLHL11 KLHL13 KLHL14 KLHL17
KLHL36 KLHL5 KLHL8 KMT2C KNL1 KNOP1 KPNA2 KPNA3 KRT19 KYAT3 LAMA4 LAMC1 LAMP1 LAPTM4A LAPTM4B LARP1 LARP7 LASP1 LDHD LEO1 LETM1 LGALS8 LGR4 LHFPL2 LHX4
LIG4 LIMK1 LMNB2 LMX1B LNX1 LPCAT2 LRBA LRP2 LRP3 LRPAP1 LRRC45 LSG1 LSM3 LUC7L3 LXN LYN MAB21L1 MACF1 MACROH2A1 MAEA MAGI3 MALT1 MAOA MAP1LC3A MAP2K3
MAP2K6 MAP3K5 MAPKAP1 MAPKAPK3 MAPRE2 MARCHF2 MARCHF8 MARCKSL1 MARK4 MAVS MBD1 MBD4 MBOAT2 MCC MCCC2 MCM3AP MCM4 MCM6 MCM8 MDC1 MDH1 MDN1 MECOM MECP2 MED12
MED12L MED13 MED22 MEGF8 MEGF9 MEIS2 MEN1 METAP1 METTL13 MFAP1 MFAP2 MFAP3L MFN1 MFN2 MFSD1 MGA MGAT4B MIEN1 MIGA2 MINDY3 MKI67 MLKL MLLT1 MMADHC MMP24OS
MPC1 MPHOSPH8 MPP2 MPP7 MPZ MPZL2 MROH1 MRPL14 MRPL3 MRPL30 MRPL35 MRPL41 MRPL50 MRPS10 MRPS7 MRS2 MRTFB MRTO4 MSH2 MSI2 MSL1 MSL3 MTHFR MTM1 MTMR1
MTOR MTSS2 MYCBP2 MYH14 MYO10 MYO18A MYO5A MYO9B MYORG NAA15 NAA40 NAALAD2 NACC1 NACC2 NAT10 NBEAL1 NCAM1 NCAPD3 NCAPG2 NCBP1 NCEH1 NCLN NCOA1 NCOA2 NCOA3
NDRG3 NDST1 NDUFAF5 NDUFAF7 NDUFB10 NDUFB3 NDUFB4 NDUFB6 NDUFC1 NDUFS1 NEK3 NEK6 NELFCD NES NEU3 NEXN NF1 NFIB NFKBID NIBAN2 NKRF NKTR NLRP11 NME1 NMT2
NNMT NOC2L NOL11 NOL6 NOL8 NOL9 NOMO1 NOP9 NOTCH2 NPTX1 NPY1R NR2F1 NR3C1 NR3C2 NR6A1 NRDC NRG4 NRP1 NSF NSMF NSUN2 NSUN3 NT5C1A NTAN1 NUAK1
NUDT16 NUDT5 NUFIP2 NUP153 NUP155 NUP160 NUP188 NUP205 NUSAP1 NXT2 OAS3 OAT ONECUT2 OR6C6 ORMDL3 OSBPL11 OSBPL2 OSTM1 OTUB1 OTULIN P2RY2 PABIR2 PAF1 PAG1 PAGR1
PAK4 PALM2AKAP2 PALS2 PANK4 PAPSS2 PARK7 PARP1 PARP14 PARP9 PBX1 PBXIP1 PCDH7 PCDHA10 PCDHGC3 PCGF3 PCNT PCYT1A PDAP1 PDCL3 PDE11A PDE12 PDE3B PDE5A PDHB PDK2
PDLIM5 PDP2 PDS5A PEG10 PEPD PET100 PFKFB2 PGM2 PGM2L1 PGR PHB1 PHF6 PHF8 PHKG2 PHRF1 PIGG PIGM PIGN PIGU PIGW PIK3AP1 PIK3C2A PIK3R4 PIKFYVE PIP4K2A
PIP4K2C PIP5K1C PKN2 PKP2 PLBD2 PLEC PLEKHB1 PLEKHG2 PLEKHG5 PLEKHH2 PLEKHM1 PLIN3 PLPPR2 PLS1 PLXNA1 PM20D1 PMP22 PMPCA PNISR PNKD PNMA8B PNN PNPT1 POLA2 POLK
POLR1G POLR2B POLR3A POMT1 POU2F1 POU3F2 PPARGC1B PPID PPIP5K2 PPL PPM1L PPP1R26 PPP1R9B PPP2R1B PPP2R2D PPP2R5D PRDM2 PRDX1 PRKCA PRKCD PRKCH PRKD3 PRKDC PRMT7 PROC
PROCR PROS1 PRP4K PRPF38A PRPS2 PRR12 PRR14L PRR15 PRRC2C PRSS12 PRXL2A PSMA3 PSMA4 PSMB2 PSMB3 PSMC2 PSMC4 PSMD1 PSMD2 PSMD6 PSMD8 PSME3 PSME4 PSPC1 PTCH1
PTDSS1 PTGR3 PTPN14 PTPRD PTS PUDP PWP2 PWWP3A PXDN PXMP4 PYDC1 QPCT QPRT QSOX2 RAB11A RAB1B RAB27B RAB31 RAB5C RAB7A RAB8A RABEP2 RABL6 RAD18 RAI1
RAI14 RAI2 RALB RALGAPA2 RAMAC RANBP2 RAP1GAP RAPGEF2 RASGRF2 RASSF6 RASSF7 RBBP5 RBBP6 RBL2 RBM12 RBM15 RBM19 RBM41 RBM42 RBM47 RBP7 RC3H2 RCAN3 RELCH REPIN1
REPS1 REPS2 RERE RFC3 RFX6 RGL2 RGPD1 RHOBTB3 RHPN1 RIC1 RIC8A RMC1 RNASEL RNF207 RNF213 RNF40 RNF43 ROBO1 ROCK1 RPP30 RPS6KA4 RRP1B RRP36 RRS1 RSBN1L
RTF1 RTKN RTL8B RXRA SAAL1 SACK1D SALL1 SALL3 SAMD11 SAMD9 SAMHD1 SAPCD2 SAR1B SATB1 SCD5 SCGB1D1 SCML2 SCPEP1 SCRN1 SDF4 SDHB SEC16A SEC23IP SECISBP2L SELENOH
SELENOW SEMA3A SEMA3C SEMA3D SEMA3G SEPTIN11 SEPTIN2 SEPTIN9 SERINC2 SERPINB9 SETD1A SETD6 SETX SF3A3 SF3B1 SF3B3 SFT2D1 SFT2D2 SFXN1 SGCZ SGTA SH2B1 SH3BGRL3 SHB SHKBP1
SHLD2 SHQ1 SHROOM3 SIGIRR SIM1 SIPA1 SKAP2 SKI SKIC3 SLAIN2 SLC12A9 SLC16A2 SLC19A1 SLC22A23 SLC25A2 SLC25A23 SLC26A2 SLC35B2 SLC35B4 SLC35E2B SLC36A1 SLC38A12 SLC38A7 SLC39A6 SLC46A3
SLC6A4 SLC9A7 SLCO4C1 SLIT2 SLITRK3 SLITRK5 SLTM SLX4 SMAD2 SMAD6 SMAD7 SMARCA1 SMARCA4 SMARCC1 SMARCD2 SMC3 SMG7 SMG8 SMPD2 SMPDL3B SNAP23 SNAPC4 SND1 SNN SNRNP200
SNRNP25 SNRNP70 SNRPB2 SNRPG SNTB2 SNX12 SNX2 SNX27 SNX30 SNX33 SNX4 SNX8 SON SORD SORT1 SOX2 SPACA6 SPAG5 SPATA13 SPC24 SPEG SPG21 SPHK2 SPOCK3 SPRING1
SPRTN SPTBN1 SPTBN2 SRC SRCAP SRRM2 SRRT SRSF2 SRSF5 SRSF6 SRSF7 SSBP1 SSRP1 ST3GAL5 STAG3 STAMBP STAT1 STEAP3 STEEP1 STIP1 STK36 STK4 STRBP STS STX7
STXBP2 STXBP4 SUGP2 SUMO1 SUMO2 SUV39H1 SWAP70 SYCP2 SYNJ1 SYNRG SYPL2 SYTL5 TAB3 TACC3 TADA3 TAF11 TAF1C TAFA4 TALDO1 TANC1 TANC2 TANK TAOK1 TAOK2 TAOK3
TAPBP TARDBP TATDN2 TBC1D4 TCEAL6 TCERG1 TCF7 TCF7L1 TCF7L2 TCOF1 TCP1 TDRD7 TEAD2 TEX15 TEX2 TEX261 TFAP2A TFCP2L1 TGFBR3 TGFBRAP1 TGM1 TGOLN2 THOC2 THOC3 THRB
TIMM13 TIMM23 TIPE1 TJP1 TLE2 TLE5 TLN1 TLR6 TMBIM1 TMEM126B TMEM177 TMEM185A TMEM201 TMEM50B TMOD3 TMUB2 TNFRSF11A TNFRSF21 TNFRSF25 TNIK TNRC6A TOMM40 TOMM5 TOMM6 TOP1
TOP2B TOX4 TP53INP2 TPCN2 TPD52L1 TPGS2 TPM1 TPM3 TPMT TPRG1L TPX2 TRABD2A TRAPPC10 TRAPPC8 TRIB2 TRIM14 TRIM21 TRIM25 TRIM3 TRIM37 TRIM52 TRIM56 TRIM6-TRIM34 TRIM62 TRIP12
TRIP13 TRMT2B TRO TSHZ1 TSLIG3A TSPAN14 TSPYL4 TTC39C TTF1 TTK TTYH3 TUB TUBB TUBB4A TUBB4B TUBG1 TUBGCP4 TUT7 TXNL4A U2SURP UAP1L1 UBA3 UBAC1 UBAP2L UBE2G2
UBE2J2 UBE2K UBE2Q1 UBE3C UBE4B UBL4A UBL7 UBR1 UBR3 UBXN2B UGP2 UGT8 UHMK1 UHRF1 ULBP3 UMPS UNC45A UNC5C UNKL UPF1 UPF2 UPRT UQCRB USB1 USF3
USP24 USP28 USP32 USP34 USP39 USP7 UTP3 UTRN VANGL2 VCAN VCP VCPIP1 VDAC1 VDAC3 VGLL3 VIPR1 VMA21 VPS13A VPS13D VPS18 VPS26B VPS4A WASHC2A WASHC2C WBP1L
WDFY3 WDR1 WDR12 WDR4 WDR5 WDR55 WDR6 WDR7 WDR77 WFS1 WIZ WNK2 WNK3 WNT5A WSB2 WWC1 WWP1 WWP2 WWTR1 XPO4 XRCC5 YAP1 YTHDC2 YWHAB ZBTB38
ZC3H13 ZC3H18 ZC3HAV1 ZDHHC11B ZDHHC23 ZDHHC5 ZFC3H1 ZFHX3 ZFHX4 ZFP91 ZFYVE16 ZHX1 ZHX3 ZIK1 ZMAT2 ZMYM2 ZMYM3 ZMYND19 ZNF106 ZNF207 ZNF212 ZNF225 ZNF234 ZNF275 ZNF276
ZNF28 ZNF283 ZNF318 ZNF331 ZNF367 ZNF43 ZNF433 ZNF440 ZNF480 ZNF512 ZNF518A ZNF563 ZNF608 ZNF611 ZNF618 ZNF652 ZNF671 ZNF700 ZNF701 ZNF726 ZNF730 ZNF761 ZNF774 ZNF780B ZNF792
ZNF81 ZNF813 ZNF83 ZNF836 ZNF91 ZNF93 ZWINT ZYG11A

Down-regulated or lower (262):
ACADVL, ADORA2B, AFF2, AKNA, ALDH1L2, ALKBH5, APEX1, APOBEC3C, ARIH1, ARMCX2, ASNS, ASS1, ATF3, ATF4, ATP5MC2, ATXN10, B3GALNT2, BIN3, BMP2, BNIP3L, BOD1, BRD1, BTG1, C11orf96, CALCB,
CAMKK2, CARS1, CARS2, CBY1, CCDC25, CCNB1IP1, CCND2, CD99, CDC45, CDCA2, CEBPB, CEBPG, CENPV, CEPT1, CERS6, CFAP73, CHMP7, CKS1B, CLBA1, CLEC2D, CLIP2, CLU, CNIH4, CNRIP1, CNTN4,
CNTROB, COL2A1, COPS3, CPNE7, CREB5, CRELD2, DCAKD, DDIT3, DDIT4, DDR2, DHRS4, DHX33, DNAH17, DNAJB9, DNAL4, DOK1, DUSP12, DUSP16, DYNLT2B, E2F7, EEF1G, EGR1, EIF1, EIF3D, EIF3L,
EIF4A1, EIF4B, EIF4EBP1, ENO2, ERLIN1, ESRP1, EXT1, EXTL3, FAM216A, FAM221A, FBXO17, FBXW8, FCGBP, FDFT1, FLRT2, FOLH1, FOS, GALP, GARS1, GID4, GLOD4, GLUL, GRB10, GSTP1, H1-0,
H1-10, HERPUD1, HHAT, HMGCLL1, HMOX1, HSPA5, HYOU1, IFRD1, INTS10, IRF2BP2, JUN, KANSL2, KCNJ8, KLF10, KLF4, KLF6, KLHDC7B, LARP6, LONRF1, LOX, LRRC8D, MARS1, MBNL2, MDP1, MEX3B,
MEX3C, MIS12, MMP16, MPRIP, MRPL10, MRPL13, MTHFD2, MUSK, NANS, NBDY, NBPF15, NDRG1, NEFL, NEK9, NFIL3, NFXL1, NGDN, NGF, NIPAL3, NPC2, NPTXR, NT5M, OS9, OTX2, P4HA1,
PAPPA2, PCK2, PDIA4, PHGDH, PITPNA, PNMA1, PNMA2, POLR1A, POLR3D, PPP1R12C, PPP1R15A, PPP2R2A, PRMT5, PSAT1, PSEN1, PTPN21, PYGL, RAMP2, RAN, RELB, RGS16, RHOB, RIN3, RIPPLY2, RPAIN,
RPL10A, RPL13A, RPL14, RPL19, RPL37A, RPL39, RPL4, RPL41, RPL5, RPL7, RPL8, RPLP0, RPN2, RPS14, RPS27, RPS4X, RPS5, RPS9, SACK1G, SARS1, SEC24D, SEL1L, SELENOS, SENP6, SESN2,
SFRP1, SH3BGRL, SHMT2, SIX1, SLC1A4, SLC25A3, SLC38A1, SLC3A2, SLC6A17, SLC6A9, SLC7A1, SLC7A11, SLPI, SND1, SNX9, SOX11, SOX7, SPAG7, SSR2, ST3GAL3, STC2, STING1, STMN3, STX16, SUMF2,
TLNRD1, TMEM18, TMEM256, TMEM39A, TNFRSF10A, TNFRSF10B, TNFRSF9, TNKS, TP53, TRIB1, TRIB3, TSC22D3, TTC17, TTC19, TUBE1, TVP23B, TVP23C-CDRT4, UBE2QL1, ULK2, UNC119B, UNC5D, VSIG2, WARS1, XBP1, XPOT,
YARS1, ZCCHC7, ZFAND2A, ZNF250, ZNF354C, ZNF395, ZNF451, ZNF532, ZNF581, ZNF777, ZNF875, ZRANB3

Set: GSE158834 11 V 5 PALMITIC ACID HUMAN
Study: GSE158834
